Set: Tnf KD mouse GSE31906 sample 1526
Species: Mus musculus
Database: Enrichr library Gene Perturbations from GEO
Study: GSE31906
Set type: genes differentially expressed after knockdown, knockout, mutation or overexpression of the named gene
Resource: http://www.ncbi.nlm.nih.gov/geo/

Up-regulated or higher (329):
1700024J04Rik, 2310079G19Rik, 4632427E13Rik, 9030619P08Rik, Acsf2, Acta1, Actc1, Actn3, Adamts4, Adamts1, Adm, Akr1b8, Akr1c19, Alg2, Angptl7, Ankrd1, Ankrd22, Aqp8, Areg, Por, Arl14, Arl5b, Asns, Tat, Atp2a1,
Avpr1a, Bcar3, Bcl3, Bhlhe40, Bmp5, Btg2, Bysl, Ca12, Casp14, Ccdc116, Ccdc71l, Ccl11, Ccl3, Ccl7, Ccn1, Ccn2, Ccnl1, Cd14, Cd163, Cdx2, Cebpd, Ch25h, Chst11, Chst4, Ciart,
Ckm, Cldn1, Cldn4, Clec4e, Clk4, Col12a1, Cpne2, Crispld2, Cry2, Csrnp1, Cxcl13, Cxcl2, Cxcl3, Cxcl5, Cyp2d12, Cyp51, Dbp, Ddit4, Dpep1, Dusp1, Ednrb, Egr1, Lbp, Emd, Entpd7,
Epha2, Ereg, Ero1a, Errfi1, Etnppl, Ets2, Exoc6b, F3, Fa2h, Fam110c, Fam43a, Fgf10, Fgfbp1, Fkbp5, Fnta, Fosb, Fosl2, Fut4, Fxyd4, Fzd4, Gadd45a, Gcg, Gch1, Gclc, Rgs16,
Gem, Gk, Gm13363, Gm7334, Gprc5a, Gramd1a, Gucy2c, Hbegf, Hddc2, Herpud1, Higd1a, Hk2, Hmgcr, Hmox1, Hnrnpdl, Hoga1, Hsd17b7, Hsd3b3, Hspb7, Id1, Id2, Ier2, Ier3, Ifitm6, Ifrd1,
Igf2bp2, Igfbp2, Igfbp3, Igk-V28, Igkc, Igkv4-59, Igkv6-15, Igkv6-20, Igkv9-120, Il1a, Il1b, Il1r2, Il22, Il6, Insig1, Ippk, Isx, Jmjd6, Junb, Kcne3, Kcne4, Rbp2, Khdc1a, Klf9, Krt10,
Krt13, Krt14, Krt23, Krt5, Lama2, Lif, Lnx2, Lpo, Lrg1, Lss, Ltbp4, Ly6m, Lyve1, Magoh, Maip1, Map3k6, Meg3, Mfhas1, Mfsd2a, Mgat4b, Mir145a, Mir677, Mmp8, Mrps18b, Mt1,
Mt2, Myh1, Myh4, Mylpf, Nars2, Nfil3, Nfkbia, Nfkbiz, Ngp, Nipal1, Myc, Nop58, Nr4a1, Nr4a2, Nt5c2, Id3, Orc6, Ovol1, P2ry2, Pals2, Pank3, Pappa, Pard6b, Pdk4, Per1,
Per2, Pex11a, Pf4, Phlda1, Piga, Pla2g2a, Plat, Plaur, Plk2, Plk3, Ccn3, Rbp7, Pparg, Ppbp, Ppp1r15a, Ppp4r2, Prss8, Psca, Ptgs2, Ptp4a1, Ptx3, Pvalb, Pvr, Pygm, Rab11fip1,
Rdh9, Rel, Reln, Retnlb, Rev1, Rgcc, Rgs5, Rhou, Rhpn2, Rilpl2, Riok3, Rnd1, Rundc3b, Scnn1b, Scnn1g, Selenbp1, Selenbp2, Sema4c, Serpine1, Sfn, Sfrp2, Sgk1, Sgk2, Sgms1, Sgsm3,
Shb, Sik1, Slc10a2, Slc10a6, Slc13a2, Gda, Slc25a25, Slc26a3, Slc30a1, Slc30a4, Slc35g1, Slc51b, Slc5a3, Slc5a9, Slc7a11, Slc7a6, Slc9a3, Smim3, Snhg5, Snora73b, Snord14d, Snord16a, Snord33, Snord34, Snord38a,
Snord49b, Snord96a, Socs3, Sphk1, Sprr1a, Spry2, Spry4, Spsb1, Ston1, Stx19, Sult1c2, Susd2, Svep1, Synpo, Tacstd2, Tbc1d2, Tbc1d2b, Tc2n, Tcap, Thop1, Tifa, Tiparp, Tmc7, Tmem119, Tmem120b,
Tmem181c-ps, Tmem37, Tmt1b, Tnfaip3, Tnfaip6, Tnfrsf21, Tnnc2, Tnni2, Tnnt3, Toe1, Trib1, Trim15, Trim40, Trim63, Trmt61a, Ttc22, Txnrd1, Urah, V165-D-J-C mu, Vegfa, Vps37b, Wfdc18, Wnt2b, Wwc1, Xbp1,
Xirp2, Ydjc, Ykt6, Zbtb16

Down-regulated or lower (271):
Cyp2c69, Gbp5, Krtap5-5, Rprl3, Igkv4-91, Clec4a3, Gbp9, Serpina1b, Ankrd37, Ifi44, Tm4sf4, Cfd, Rnf213, Irgm2, Gm14434, Gimap7, Apol6, Oasl2, Casp1, Mmp10, Mitd1, Cdo1, Nlrp6, Parp11, Irgm1,
Mptx1, Mmp13, Hpx, Plaat3, Mir297b, Upp1, Gm2026, Prmt2, Kng1, Tmem236, Sp110, Mup3, Sult1d1, Samhd1, Lama3, Gm4724, Cmpk2, Cxcl10, Casp3, Cxcl9, Krtap5-4, Slc37a2, Vmn2r93, 9930111J21Rik2, Nmi,
Hbb-b1, Gm5431, Tnfsf10, Fgg, Reg3d, Oasl1, Reg3b, Tacr1, Pepf, Themis2, Gm5150, Spon2, Alb, Tap1, Gm15455, Gvin-ps3, Cd74, Zfp971, Cwh43, Lap3, Pirb, Serpinb9, Gbp2, Fads2, LOC433053,
Gbp2b, Golph3l, Trim30d, Trim21, Cyp2e1, Pck1, Plin1, Irf7, Rprl1, Adipoq, Cd200r2, Oas3, Mup2, Psmb10, Mat1a, Gm12250, Usp18, Xlr5a, Gbp4, Ramacl, Klhl24, Stat1, Ifit3, Gm14430, Clec2d,
Slfn4, Bst2, Apoa2, Ca3, Idnk, Apol9b, Ifi209, H2-DMa, Ubd, Phf11d, Csprs, Gm6548, Ccnd2, Fabp5, Ahsg, Trbv1, Cpm, Ifi211, Ciita, Slc34a2, Reg3g, Gm14326, Zfp1003, A530040E14Rik, Gbp8,
H2-T22, Rprl2, Slfn1, Gc, Mir300, Zbp1, Serpina1c, Dnase1l3, Apol10a, Pdia2, Stat2, H2-T24, Tppp3, Otor, Cd274, Tapbpl, Adamts15, Rigi, Saa3, Vmn2r9, Ifit2, Tap2, Batf2, Apob, Gzmb,
Naaa, Gp2, Gbp6, H2-Q2, Ube2l6, Htr3a, Krtap5-2, H2-T23, Klra2, Oas2, Rtp4, Ifit3b, Mab21l2, Gbp7, Rnase6, Trim12a, Fgb, Ifi203, Irf8, Ifng, Prxl2b, Mup7, Cidec, Calhm6, Tgtp1,
Pnliprp2, Sfrp4, Aoc1, Trim12c, AW112010, Ccr2, Vat1l, Il18bp, Herc6, Chi3l1, Ccl28, Slamf8, Pla2g2d, Rmdn3, Gvin4, Rsad2, Hoxd13, Sp100, Hp, Cybb, Ifit1, Dhx58, Fabp1, Tmt1a3, Aif1,
Gsdmc4, Cd3g, Apoa1, Cpa2, G530012D18Rik, Psme2b, Gvin2, Cox8b, Slc4a4, Psmb8, Plgrkt, Cyp2c68, Sectm1a, Igkv1-117, Ms4a4c, Samd9l, Apoc1, Mx1, Rnf186, Gja5, Adig, Xaf1, Gbp3, Cd209f, Ifi47,
Lst1, Gm12185, Ly86, Trf, Ido1, Apol7a, Pla1a, Ddx60, Akr1e1, Trim30a, Gm12669, Isg15, Or2w2, Scd1, Phf11a, Fgl1, Irf1, Wars1, H2-DMb2, Slfn5, Ambp, Gbp11, Gvin1, Psmb9, Nkg7,
Trim14, Eif4a2, Iigp1b, Clec7a, Lypd8l, Fcgr4, Parp14, Tmt1a2, Iigp1c, Cidea, Acer1, Gsdmc2, Gm14305, Cldn16, Psme2, Znfx1, Dtx3l, Gm4841, St6galnac1, Aplnr, Ephb6
